Nfe2l2 KO mouse GSE18344 sample 2187
Mus musculus, Enrichr library Gene Perturbations from GEO

Study: GSE18344
Set type: genes differentially expressed after knockdown, knockout, mutation or overexpression of the named gene
Resource: http://www.ncbi.nlm.nih.gov/geo/

Up-regulated or higher (225):
1200015M12Rik, 1300002E11Rik, 1500032P08Rik, 1700023H06Rik, 2610507I01Rik, 2810040C05Rik, 3830403N18Rik, 4833428M15Rik, 4833441D16Rik, 4930486L24Rik, 4930518I15Rik, 4930588G05Rik, 5330403D14Rik, 5430439M09Rik, 8430426J06Rik, 9530053H05Rik, A130038J17Rik, A330023F24Rik, AA386476, Abcc9, Abcg3, Adamts15, Adamts20, Adgrd1, Adgre4,
Adgrg2, Adh7, Ahsp, AI256396, AI451250, AI506816, AI594671, Amhr2, Ang3, Arsj, Aspn, Atp6v1b1, AU015263, B130021B11Rik, B230117O15Rik, B230214O09Rik, Baiap2l1, BB070754, Bbs12, BC023969, BC030308, Birc5, Bpifa1, Bpifb5, C130015C19,
C1qtnf3, C230007H23Rik, C230037E05RIK, C76798, C80889, Ccl17, Ccl22, Ccnb1ip1, Cd207, Cd209a, Cd40, Cdhr1, Ces2b, Cfap184, Cftr, Ch25h, Chad, Chia1, Chil3, Clec7a, Col17a1, Corin, Cpa3, Crybg3, Cst8,
Cxcl13, Cxcl9, Cybrd1, Cytl1, D030002E05Rik, D530037H12Rik, D930050J11, D9Ertd292e, D9Ertd720e, D9Wsu90e, Dcaf17, Decr2, Dgkh, Dhrs7c, Dio2, Dpep1, E030016H06Rik, E430024C06RIK, Ear12, Ear3, Exd1, Fam107a, Fam162b, Fcgr4, Fhod3,
Frem1, Fv1, Gatm, Gdpd3, Gja5, Glycam1, Gm12264, Gm19990, Gm3373, Gm7536, Golm2, Gpbp1l1, Gpnmb, Gpr34, Gsn, Gvin1, H2-Ea, H2-Eb1, H2-Q5, H2bc18, H4c3, Hat1, Ifi44, Igsf6, Igtp,
Il1b, Il22ra2, Itga6, Itgbl1, Jag1, Kantr, Kcne3, Kctd12, Klhl29, Klra17, Klra3, Klre1, Lama2, Lamc3, Lilrb4a, LOC100047957, LOC100503057, LOC100504128, LOC100504837, LOC100505062, LOC433053, LOC552906, LOC552908, Lpar1, Lrp4,
Ltf, Lum, Ly6i, Mctp2, Metap1d, Mettl8, Mgl2, Mlana, Mmp13, Mndal, Mpp4, Ms4a4c, Ms4a6c, Ms4a6d, Muc5b, Mx1, Mybpc3, Myh7, Myo1h, Myoz2, Myrip, Naip5, Nckap1, Ndel1, P2ry13,
Pcdhb21, Pcdhb3, Pde9a, Pilrb1, Pmaip1, Prcd, Prdm1, Prkg2, Prss22, Ptgir, Ptpro, Ramp3, Rbm45, Rgs1, Rhoj, Rnd3, Scgb3a1, Scn7a, Scrg1, Serpinb1b, Slc13a4, Slc18a2, Slc22a3, Snord47, Spin4,
Stard3nl, Stk39, Sult5a1, Taf5, Tecrl, Tff2, Tgtp1, Thoc2l, Tnc, Tnfsf9, Trgv3, Trim12c, Trpc6, Trub2, Ttc21b, Veph1, Vnn1, Xaf1, Xlr3b, Xlr4b, Zfp146, Zfp33b, Zfp781b, Zfp874b, Zfp949

Down-regulated or lower (374):
1600029I14Rik 2010109K09Rik 2900097C17RIK 9130221J17Rik A430027H14Rik Loricrin Abcb6 Abcd1 Abhd1 Abhd17a Acaa1b Acox2 Acsf2 Acsm1 Ada Adamtsl5 Adgrg1 Adi1 Adig Adipoq Adora1 Agpat2 Ak8 Akr1b8 Aldh1l1
Aldh3a1 Anpep Anxa11 Anxa9 Aoc3 Aox1 Aox3 Ap2a1 Aplnr Apoc1 Arg1 Arhgap33 Arsk Arxes1 Asgr1 Asprv1 Atf3 B3gnt3 Batf2 BB144871 Bbof1 BC021614 BC048546 Bcam Bcl3
Blvrb Bpifb1 C78505 Ca3 Cadm4 Calm4 Capn1 Ccdc24 Cd19 Cd209f Cd209g Cd300lg Cd37 Cd79a Cd99 Cdhr4 Cebpb Ces1e Ces1f Ces1g Cfd Chpf Chst1 Cidec Clec10a
Clec4n Cln6 Cmtm8 Cnfn Cnot12 Coro6 Cox4i2 Crct1 Creg1 Creld1 Crtc3 Csprs Csta1 Ctse Ctxn1 Cwc22 Cxcl17 Cxcl3 Cxcl5 Cyp1b1 Cyp26b1 Cyp2a5 Cyp4f15 Cysrt1 Dcxr
Defb4 Dennd1a Dgat2 Dsc1 Dtx3 Dynlt1a Ear1 Egr1 Lbp Ehmt2 Elf5 Endou Entpd5 Ephx3 Ephx4 Epn1 Evpl Fads2 Fads2b Fam110a Fam171b Fam25a Fcmr Fetub Ffar4
Fgfbp1 Fkbp8 Fntb Foxj1 Ftl1 Ftl2-ps G6pc3 G6pd2 G6pdx Gata5 Gclc Gdf15 Git1 Gjb2 Gkn3 Gm17586 GM19270 Gm2590 Gm6756 Gm8096 Gm94 Gpc5 Gpld1 Gpr137 Gpsm3
Gpx2 Gss Gsta3 Gsta4 Gstm1 Gstm2 Gstt3 Gsr Gzmk H60c Hamp Hc Hmga1b Hmox1 Hook2 Hpn Hrnr Hspb7 Htr2b Igfbp2 Igfbp3 Ighg1 Ighv14-2 Igkv6-15 Igkv6-20
Irs2 Islr Itgb6 Junos Jup Kcnk2 Kcnn2 Kctd17 Keap1 Klf2 Klf4 Klhdc8b Kprp Krt13 Krt15 Krt4 Krt79 Krtdap Lad1 Lce1a1 Lce1a2 Lce1b Lce1c Lce1d Lce1i
Lce3a Lce3b Lce3c Lce3f Ldb1 Lfng Lgals7 Liat1 Lipa Lmod2 LOC100503186 LOC100503611 LOC100505027 LOC552904 Lppos Lrp3 Lrp5 Lrsam1 Lrtm2 Ltbp4 Ly6d Ly75 Lypd2 Lypd5 Macrod1
Map4k2 Mapre3 Marco Maz Mcoln2 Mela Mir692-1 Mmp9 Mrgprf Mt3 Mt4 Myh8 Myot Ncln Nfe2l2 Nfic Nnat Notch3 Nqo1 Nr4a1 Nrgn Nt5dc2 Ntf5 Numbl Obscn
Olfml2a Orm1 Osgin1 Osr1 Pafah1b3 Palm Parvg Pck1 Pcp4l1 Pcx Pgd Phlda1 Pianp Pir Pla2g4b Plekho2 Pon1 Ppbp Ppp1r1b Ppp2r3d Ppp6r1 Prdx6 Prr29 Prr3 Ptges
Ptprg Pygm Rab15 Rab1b Rab3d Rara Rarg Raver1 Rbm46 Reep6 Retn Retnla Rfng Rgs11 Rhob Ring1 Rnf227 Rps4l Rtn1 Rusc2 Samd4b Saxo4 Scaf1 Scarf2 Scn1b
Scnn1a Serpinb11 Serpinb3a Serpinb3c Sf3a2 Sfrp2 Sgca Spp1 Sh2d4a Shb SIGLEC5 Sirpb1a Slc25a1 Slc25a10 Slc25a12 Slc25a23 Slc40a1 Slc48a1 Slc5a12 Smoc1 Snai1 Socs3 Sox13 Spata6l Spi1
Sprr1a Sprr1b Sprr2a1 Sprr3 Spta1 Sptssb Srpx2 Srxn1 Ssh3 Sts Susd2 Sytl1 Tbxas1 Tcea3 Me1 Teddm3 Tesk1 Tfe3 Tfec Thnsl2 Tlcd2 Tle5 Tmem205 Tmem39b Tmem45b
Tnfaip2 Tnnt1 Tnxb Tomm6 Tppp3 Trim5 Trp53i11 Tubb1 Tubb4a Txnrd1 Ubald1 Ubl7 Ugt1a10 Urah Vamp2 Vars1 Vat1l Vegfb Wbp2 Wif1 Wnk4 Zbtb45 Zfp395 Zfp652
